Organism: Homo sapiens
Source: Enrichr library LINCS L1000 Chem Pert
Set type: genes differentially expressed after treatment with a drug or compound
Resource: https://clue.io/

Up-regulated or higher (101):
- AAGAB (alpha and gamma adaptin binding protein)
- AASS (aminoadipate-semialdehyde synthase)
- ADH5 (alcohol dehydrogenase 5 (class III), chi polypeptide)
- AGPAT5 (1-acylglycerol-3-phosphate O-acyltransferase 5)
- AGRN (agrin)
- AKAP9 (A-kinase anchoring protein 9)
- AMZ2 (archaelysin family metallopeptidase 2)
- ANKRA2 (ankyrin repeat family A member 2)
- AP2S1 (adaptor related protein complex 2 subunit sigma 1)
- APOC4 (apolipoprotein C4)
- ASGR2 (asialoglycoprotein receptor 2)
- ASRGL1 (asparaginase and isoaspartyl peptidase 1)
- ATP2A3 (ATPase sarcoplasmic/endoplasmic reticulum Ca2+ transporting 3)
- AURKA (aurora kinase A)
- BRCA2 (BRCA2 DNA repair associated)
- C11ORF48
- C5 (complement C5)
- CAPN10 (calpain 10)
- CAPN11 (calpain 11)
- CCKBR (cholecystokinin B receptor)
- CCL25 (C-C motif chemokine ligand 25)
- CCND2 (cyclin D2)
- CCR9 (C-C motif chemokine receptor 9)
- CD40 (CD40 molecule)
- CDH3 (cadherin 3)
- CDHR1 (cadherin related family member 1)
- CEP104 (centrosomal protein 104)
- CFH (complement factor H)
- CHRNA5 (cholinergic receptor nicotinic alpha 5 subunit)
- CLDN7 (claudin 7)
- CLEC16A (C-type lectin domain containing 16A)
- CLIP1 (CAP-Gly domain containing linker protein 1)
- CNPY3 (canopy FGF signaling regulator 3)
- CNTN1 (contactin 1)
- COX16 (cytochrome c oxidase assembly factor COX16)
- CRCP (CGRP receptor component)
- DICER1 (dicer 1, ribonuclease III)
- DTL (denticleless E3 ubiquitin protein ligase adapter)
- EAPP (E2F associated phosphoprotein)
- EIF3M (eukaryotic translation initiation factor 3 subunit M)
- EMILIN1 (elastin microfibril interfacer 1)
- ENTREP3 (endosomal transmembrane epsin interactor 3)
- EP300 (EP300 lysine acetyltransferase)
- ERLIN1 (ER lipid raft associated 1)
- FN1 (fibronectin 1)
- FOXM1 (forkhead box M1)
- FZD2 (frizzled class receptor 2)
- GLRX (glutaredoxin)
- GRIK1 (glutamate ionotropic receptor kainate type subunit 1)
- HBB (hemoglobin subunit beta)
- HOMER2 (homer scaffold protein 2)
- HSP90B1 (heat shock protein 90 beta family member 1)
- HSPH1 (heat shock protein family H (Hsp110) member 1)
- HUNK (hormonally up-regulated Neu-associated kinase)
- IFNGR1 (interferon gamma receptor 1)
- IFRD1 (interferon related developmental regulator 1)
- IGHM (immunoglobulin heavy constant mu)
- IL13RA1 (interleukin 13 receptor subunit alpha 1)
- IPPK (inositol-pentakisphosphate 2-kinase)
- ITGA4 (integrin subunit alpha 4)
- KIAA0319 (KIAA0319)
- KLHL27 (kelch like family member 27)
- KNL1 (kinetochore scaffold 1)
- LAP3 (leucine aminopeptidase 3)
- LILRB3 (leukocyte immunoglobulin like receptor B3)
- LOC145678
- LOXL1 (lysyl oxidase like 1)
- MAIP1 (matrix AAA peptidase interacting protein 1)
- MARS1 (methionyl-tRNA synthetase 1)
- NEMP1 (nuclear envelope integral membrane protein 1)
- NR2E3 (nuclear receptor subfamily 2 group E member 3)
- NUDT9 (nudix hydrolase 9)
- PAN2 (poly(A) specific ribonuclease subunit PAN2)
- PHGDH (phosphoglycerate dehydrogenase)
- PKLR (pyruvate kinase L/R)
- PKP3 (plakophilin 3)
- PLA2G2E (phospholipase A2 group IIE)
- PLXDC1 (plexin domain containing 1)
- POU3F2 (POU class 3 homeobox 2)
- PRX (periaxin)
- PTK2B (protein tyrosine kinase 2 beta)
- PVR (PVR cell adhesion molecule)
- RFC2 (replication factor C subunit 2)
- RFX1 (regulatory factor X1)
- RITA1 (RBPJ interacting and tubulin associated 1)
- SMC1A (structural maintenance of chromosomes 1A)
- SMYD3 (SET and MYND domain containing 3)
- SNHG20 (small nucleolar RNA host gene 20)
- SOX11 (SRY-box transcription factor 11)
- SPACA9 (sperm acrosome associated 9)
- SRC (SRC proto-oncogene, non-receptor tyrosine kinase)
- STIMATE (STIM activating enhancer)
- SYNGR3 (synaptogyrin 3)
- TAFAZZIN (tafazzin, phospholipid-lysophospholipid transacylase)
- TBXA2R (thromboxane A2 receptor)
- TJAP1 (tight junction associated protein 1)
- TMEM258 (transmembrane protein 258)
- TRIM13 (tripartite motif containing 13)
- UBE2C (ubiquitin conjugating enzyme E2 C)
- UBQLN2 (ubiquilin 2)
- XK (X-linked Kx blood group antigen, Kell and VPS13A binding protein)

Down-regulated or lower (82):
- LOC647070
- CALM1 (calmodulin 1)
- EYA2 (EYA transcriptional coactivator and phosphatase 2)
- GTSE1 (G2 and S-phase expressed 1)
- GART (phosphoribosylglycinamide formyltransferase, phosphoribosylglycinamide synthetase, phosphoribosylaminoimidazole synthetase)
- ZNF451 (zinc finger protein 451)
- PPP2R3C (protein phosphatase 2 regulatory subunit B''gamma)
- DNAJB4 (DnaJ heat shock protein family (Hsp40) member B4)
- RXYLT1 (ribitol xylosyltransferase 1)
- NIPSNAP2 (nipsnap homolog 2)
- CD80 (CD80 molecule)
- PSMB10 (proteasome 20S subunit beta 10)
- CRY2 (cryptochrome circadian regulator 2)
- EPB41L2 (erythrocyte membrane protein band 4.1 like 2)
- NRAS (NRAS proto-oncogene, GTPase)
- C6orf120 (chromosome 6 open reading frame 120)
- CXCR5 (C-X-C motif chemokine receptor 5)
- SESN1 (sestrin 1)
- TSPAN4 (tetraspanin 4)
- GABBR2 (gamma-aminobutyric acid type B receptor subunit 2)
- ST6GAL1 (ST6 beta-galactoside alpha-2,6-sialyltransferase 1)
- C11orf71 (chromosome 11 open reading frame 71)
- CLEC1B (C-type lectin domain family 1 member B)
- ZNF83 (zinc finger protein 83)
- GATA3 (GATA binding protein 3)
- ID2 (inhibitor of DNA binding 2)
- BTG3 (BTG anti-proliferation factor 3)
- DLGAP1 (DLG associated protein 1)
- HS3ST1 (heparan sulfate-glucosamine 3-sulfotransferase 1)
- TMEM164 (transmembrane protein 164)
- LEPR (leptin receptor)
- AOAH (acyloxyacyl hydrolase)
- NRIP1 (nuclear receptor interacting protein 1)
- ICAM3 (intercellular adhesion molecule 3)
- LPGAT1 (lysophosphatidylglycerol acyltransferase 1)
- ATP5MG (ATP synthase membrane subunit g)
- LHCGR (luteinizing hormone/choriogonadotropin receptor)
- ALDH9A1 (aldehyde dehydrogenase 9 family member A1)
- IL1R1 (interleukin 1 receptor type 1)
- ZNF821 (zinc finger protein 821)
- ALCAM (activated leukocyte cell adhesion molecule)
- ACRV1 (acrosomal vesicle protein 1)
- B4GALT1 (beta-1,4-galactosyltransferase 1)
- HLA-DRA (major histocompatibility complex, class II, DR alpha)
- OTUB1 (OTU deubiquitinase, ubiquitin aldehyde binding 1)
- HSP90AB1 (heat shock protein 90 alpha family class B member 1)
- AP3S2 (adaptor related protein complex 3 subunit sigma 2)
- ARF1 (ARF GTPase 1)
- CEP57 (centrosomal protein 57)
- COPB2 (coat protein complex I subunit beta 2)
- DPP6 (dipeptidyl peptidase like 6)
- URI1 (URI1 prefoldin like chaperone)
- DDAH1 (dimethylarginine dimethylaminohydrolase 1)
- ANPEP (alanyl aminopeptidase, membrane)
- PSMG1 (proteasome assembly chaperone 1)
- SMNDC1 (survival motor neuron domain containing 1)
- CYP3A43 (cytochrome P450 family 3 subfamily A member 43)
- GAR1 (GAR1 ribonucleoprotein)
- EPB41L1 (erythrocyte membrane protein band 4.1 like 1)
- ZNF862 (zinc finger protein 862)
- ATP5PO (ATP synthase peripheral stalk subunit OSCP)
- ALDOA (aldolase, fructose-bisphosphate A)
- C6orf62 (chromosome 6 open reading frame 62)
- SPEN (spen family transcriptional repressor)
- CYTH1 (cytohesin 1)
- CPOX (coproporphyrinogen oxidase)
- MFNG (MFNG O-fucosylpeptide 3-beta-N-acetylglucosaminyltransferase)
- CSTF1 (cleavage stimulation factor subunit 1)
- GALR3 (galanin receptor 3)
- PAIP1 (poly(A) binding protein interacting protein 1)
- GABRE (gamma-aminobutyric acid type A receptor subunit epsilon)
- EXTL1 (exostosin like glycosyltransferase 1)
- ASAP3 (ArfGAP with SH3 domain, ankyrin repeat and PH domain 3)
- EXTL3 (exostosin like glycosyltransferase 3)
- LRRC15 (leucine rich repeat containing 15)
- CTNNA1 (catenin alpha 1)
- MRPL19 (mitochondrial ribosomal protein L19)
- OPLAH (5-oxoprolinase, ATP-hydrolysing)
- GAPDH (glyceraldehyde-3-phosphate dehydrogenase)
- ARL6IP4 (ARF like GTPase 6 interacting protein 4)
- PPIL2 (peptidylprolyl isomerase like 2)
- RBM6 (RNA binding motif protein 6)

Gene list: CPC006 SKM1 6H-pifithrin- ?-10.0
